Gene list: CPC006 A549 24H-tpca-1-10.0
Species: Homo sapiens
Database: Enrichr library LINCS L1000 Chem Pert
Set type: genes differentially expressed after treatment with a drug or compound
Resource: https://clue.io/

Up-regulated or higher (48):
- SLC27A3 (solute carrier family 27 member 3)
- KRT16 (keratin 16)
- CASP10 (caspase 10)
- AK2 (adenylate kinase 2)
- ELAC2 (elaC ribonuclease Z 2)
- IL16 (interleukin 16)
- APEH (acylaminoacyl-peptide hydrolase)
- GREM2 (gremlin 2, DAN family BMP antagonist)
- ALDH4A1 (aldehyde dehydrogenase 4 family member A1)
- EPN2 (epsin 2)
- CD53 (CD53 molecule)
- GJB3 (gap junction protein beta 3)
- ECH1 (enoyl-CoA hydratase 1)
- GINS2 (GINS complex subunit 2)
- THAP9 (THAP domain containing 9)
- HMOX2 (heme oxygenase 2)
- ZNF646 (zinc finger protein 646)
- KCNK5 (potassium two pore domain channel subfamily K member 5)
- TRIM13 (tripartite motif containing 13)
- BTF3P11 (basic transcription factor 3 pseudogene 11)
- ALPG (alkaline phosphatase, germ cell)
- APOE (apolipoprotein E)
- GFI1 (growth factor independent 1 transcriptional repressor)
- GOSR1 (golgi SNAP receptor complex member 1)
- AKAP13 (A-kinase anchoring protein 13)
- GPR161 (G protein-coupled receptor 161)
- CLN5 (CLN5 lysosomal BMP synthase)
- NPAS2 (neuronal PAS domain protein 2)
- MNAT1 (MNAT1 component of CDK activating kinase)
- CD55 (CD55 molecule (Cromer blood group))
- CRTC3 (CREB regulated transcription coactivator 3)
- NPAS1 (neuronal PAS domain protein 1)
- DGCR6L (DiGeorge syndrome critical region gene 6 like)
- C5 (complement C5)
- DNMT3L (DNA methyltransferase 3 like)
- COL4A3 (collagen type IV alpha 3 chain)
- ACAA2 (acetyl-CoA acyltransferase 2)
- GAR1 (GAR1 ribonucleoprotein)
- FLT1 (fms related receptor tyrosine kinase 1)
- CUL9 (cullin 9)
- C6orf62 (chromosome 6 open reading frame 62)
- ID2 (inhibitor of DNA binding 2)
- CRY2 (cryptochrome circadian regulator 2)
- FAM13B (family with sequence similarity 13 member B)
- PPFIBP2 (PPFIB scaffold protein 2)
- KBTBD11 (kelch repeat and BTB domain containing 11)
- ASMT (acetylserotonin O-methyltransferase)
- PPIA (peptidylprolyl isomerase A)

Down-regulated or lower (78):
ACTR5 ADAM5 ADCY1 ANKRD36BP2 ANXA5 ARHGDIB ARL1 ARMC8 ASB1 ASPH ATP5MJ ATP6V1E1 BAD BCL2 BDH2 BEX4 BGN BOP1 BTN3A1 BZW1 C2CD2 CACNA1I CACNB2 CBR3 CD164
CD44 CD7 CD86 CDC16 CDKL5 DAXX DCAKD DEGS1 DLX4 DSCC1 EED ENOPH1 FAM149B1 FERMT2 FGFR2 FKBP2 FOLH1 FRAT1 GABRG2 GFI1B GIP GJB5 GRK3 GUCY1A2 GYG2
HROB IL1B JMJD6 KDELR2 LDAH LMX1B LSR MYL9 NPEPL1 NR3C1 NR3C2 PAFAH1B3 PKLR PPAN PRPF18 REEP4 RPA1 SATB1 SH3BP5 SMYD3 SOX11 STAT5B TIMM17B WNT7A WSB2
ZC2HC1C ZMIZ1 ZNF821
